NVP-BHG712_NCI-H596
Homo sapiens, Harmonizome dataset Tahoe Therapeutics Tahoe 100M Perturbation Atlas

NVP-BHG712 perturbation in NCI-H596 cell line (Tahoe Therapeutics)

Set type: drug perturbation
Association: gene-drug perturbation associations by differential expression of gene following drug perturbation
Measurement: gene expression by RNA-seq

Increased expression (51):
IGF2, FN1, NFAT5, LOC112694756, TPR, PDE4D, SPIDR, EXT1, SMYD3, IGFBP3, PITPNC1, HSP90AB1, SERPINE2, RPS19, MAML3, LUC7L2, KTN1, SLC38A2, CD109, FLNA, SEPTIN9, MAGI2, TENM3, RAD51B, CDC42BPA,
CXCL8, FMNL2, CTBP2, RPS8, HUWE1, EEF2, FTL, ACTG1, IMMP2L, APP, TRIO, B2M, LAMA4, RPS3, HNRNPA2B1, LPP, PDE10A, ASPH, CALM1, YWHAZ, AKAP12, AHR, LMO7, NEDD4L, RPS6,
PGK1

Decreased expression (75):
GAPDH PTMA ALCAM TMSB10 EIF1 P4HA1 DCBLD2 GPRC5A PTK2 HSPA5 FNDC3B CANX ERRFI1 GBE1 RTN4 RLF LDHA SEMA3A EGFR PLCB1 UBC PARD3 SLC2A3 HSP90B1 CD55
WAC RPL31 TPT1 NAMPT NDRG1 MYO1E MCL1 PABPC1 ERC2 ACTN4 ADAM10 SRPK2 NUP58 MYOF FLNB VIM RPS27A ERO1A LRP1B HNRNPC HSP90AA1 PRKCA TTC3 IFIT2 ARHGEF12
RPL23 RBPJ MAP4K4 TMTC2 DSCAM ARID1B CCNI POLR2A ZNF292 ANXA2 EFNA5 RERE RPL37 MYH9 ABTB2 SETD5 ZBTB20 PKM RAB1A RPL34 DST AGAP1 HMGA2 GPC6 SERPINE1
